Organism: Homo sapiens
Source: Enrichr library LINCS L1000 Chem Pert
Set type: genes differentially expressed after treatment with a drug or compound
Resource: https://clue.io/

Up-regulated or higher (37):
- ZSCAN16 (zinc finger and SCAN domain containing 16)
- EHMT1 (euchromatic histone lysine methyltransferase 1)
- CRYGA (crystallin gamma A)
- CCL5 (C-C motif chemokine ligand 5)
- PLS1 (plastin 1)
- BBIP1 (BBSome interacting protein 1)
- CASKIN2 (CASK interacting protein 2)
- IGHM (immunoglobulin heavy constant mu)
- ZNF839 (zinc finger protein 839)
- CA4 (carbonic anhydrase 4)
- ACSBG1 (acyl-CoA synthetase bubblegum family member 1)
- PTK2B (protein tyrosine kinase 2 beta)
- LRPAP1 (LDL receptor related protein associated protein 1)
- CTNNA1 (catenin alpha 1)
- NOS3 (nitric oxide synthase 3)
- DLGAP4 (DLG associated protein 4)
- ZRSR2 (zinc finger CCCH-type, RNA binding motif and serine/arginine rich 2)
- ZSCAN12 (zinc finger and SCAN domain containing 12)
- HSD17B11 (hydroxysteroid 17-beta dehydrogenase 11)
- ASCL1 (achaete-scute family bHLH transcription factor 1)
- CRYGC (crystallin gamma C)
- ZNF93 (zinc finger protein 93)
- ZPBP (zona pellucida binding protein)
- CASP10 (caspase 10)
- CCDC144A (coiled-coil domain containing 144A)
- CHCHD7 (coiled-coil-helix-coiled-coil-helix domain containing 7)
- ZP2 (zona pellucida glycoprotein 2)
- ZZEF1 (zinc finger ZZ-type and EF-hand domain containing 1)
- ZNHIT1 (zinc finger HIT-type containing 1)
- FUT9 (fucosyltransferase 9)
- ADH5 (alcohol dehydrogenase 5 (class III), chi polypeptide)
- HDAC6 (histone deacetylase 6)
- NNT (nicotinamide nucleotide transhydrogenase)
- FBXO11 (F-box protein 11)
- NOTCH1 (notch receptor 1)
- ZYX (zyxin)
- AP3S2 (adaptor related protein complex 3 subunit sigma 2)

Down-regulated or lower (7):
- AGR2 (anterior gradient 2, protein disulphide isomerase family member)
- ALDH9A1 (aldehyde dehydrogenase 9 family member A1)
- ALDOA (aldolase, fructose-bisphosphate A)
- ATP2B2 (ATPase plasma membrane Ca2+ transporting 2)
- CLEC1B (C-type lectin domain family 1 member B)
- HUS1 (HUS1 checkpoint clamp component)
- PHKA1 (phosphorylase kinase regulatory subunit alpha 1)

Set: CPC019 PC3 6H-BRD-K20000640-10.0
